DCUN1D1
Homo sapiens, CM4AI KOLF21J CRISPRi Gene Perturbation Atlas, Harmonizome

Up-regulated genes (241):
ABCA10 ABCC11 ABTB1 ACOX2 ADAT3 ADTRP AK2 ANKFY1 ANKRD10 ANXA2R ASAH2 ASB15 ASB9 ASCL2 ASPG ATOH1 ATP13A4 ATP6V1G2 BCO1 BSND C11orf91 C18orf63 C19orf33 C1D C22orf31
C5AR2 C7 C8A CABP4 CCL5 CD22 CD34 CDCA8 CDCP2 CDK5 CDON CEBPE CEP162 CEP295NL CERKL CERS3 CFAP107 CFI CIROZ CLEC19A COX6A2 CPLANE2 CPLX1 CPLX4 CRX
CSAG1 CSAG2 CSNK2A2IP CSTA CXCL6 CYP2A6 CYP3A43 DAO DDX19B DDX50 DHRS1 DHRS4L2 DMRT2 DMTN DNAAF1 DOK7 DRAM1 DSPP DUOX2 EFCAB12 EFHB ELAVL4 ENOX2 ENPP7 EZHIP
F2RL2 FAM180A FAM229A FAM24B FATE1 FKBP1C FMO2 FPR1 GABRA1 GALR3 GAS2L2 GAS2L3 GBA3 GH2 GIPC3 GLDN GLIPR1L2 GLUD2 GOLGA2 GOLGA8J GPAT2 GPR15LG GPR55 GPR85 GPRC6A
GSTM2 GSTT2B H2AC17 HIGD1C HNF1A HNRNPC HSF5 IDUA IGFL3 IGSF23 INAFM2 INSYN1 IQCN IRGQ ISL2 KCND3 KCNS1 KIF12 KIF6 KISS1 KLHL35 KLHL6 KLK5 KRTAP13-4 LAMC2
LAPTM5 LHX2 LILRB4 LIN52 LMO1 LMX1A LPAR6 LPCAT3 LRRC71 LSM5 LTC4S LY6G6D LY9 MAGEA4 MAGED4 MCM3AP MEIS2 MILR1 MMP13 MORN5 MROH5 MS4A10 MS4A6E MSH6 MTCL2
MUC13 MUC20 MUCL3 MYBPC3 MYMK MZT1 NDRG1 NMUR2 NPM2 NPPA NT5DC4 OR2A25 OR2AJ1 OR3A3 OR6A2 OR9H1 OSTN PARVG PCDHGA9 PF4V1 PFN4 PIGG PLA1A PLEKHG3 PLVAP
PMP22 POLE2 POU4F2 PPP1R3F PPP1R3G PRDX4 PRR4 PSMA8 PTGER3 RAB9B RDH16 REEP1 RFFL RIOK3 ROM1 RSPH10B2 SAE1 SCN3B SERPINA11 SERPINB11 SERPINB8 SERTM2 SIRPG SLC19A1 SLC22A25
SLC22A7 SLC25A28 SLC25A41 SLC41A1 SLC6A1 SLC6A18 SPATA31G1 SPEF1 SPNS2 SPOCK2 SS18L2 STC1 STK17A TALDO1 TANC1 TAPBPL TBX20 TDRD10 TDRD12 TERB1 THEM6 TMEM40 TMEM89 TMSB15C TRAPPC4
TRIM55 TRPC7 TRPM1 TTC36 UCN UQCRC1 VCX WDR93 WFDC6 ZC2HC1B ZDBF2 ZNF10 ZNF280A ZNF467 ZNF561 ZNF76
